# Pravastatin (sodium)_MIA PaCa-2

Organism: Homo sapiens
Source: Harmonizome dataset Tahoe Therapeutics Tahoe 100M Perturbation Atlas
Set type: drug perturbation
Association: gene-drug perturbation associations by differential expression of gene following drug perturbation
Measurement: gene expression by RNA-seq

Pravastatin (sodium) perturbation in MIA PaCa-2 cell line (Tahoe Therapeutics)

Increased expression (100):
VIM, TXNRD1, SLC4A7, RAI1, GBE1, UACA, RPS12, MACF1, BNIP3L, HSP90AB1, FMNL2, IGF2BP3, GPRC5A, KMT2E, RERE, PSD3, ZFP36L1, CENPF, USP34, ASAP1, RPS8, TMEM41B, SFPQ, ASAP2, RPL37A,
UAP1, MCL1, ATP2B4, KCNMA1, BIRC6, RPS17, YWHAG, RPS6, TOP2A, IGF2BP2, DNAJB6, RABGEF1, WWTR1, KIAA1958, PRKRIP1, ARHGAP29, RPS18, TPM3, SERPINA3, MKI67, PLEKHA4, SET, SRRM2, KDM4C, MSN,
ESYT2, EREG, SLC20A1, ZEB1, RTN4, TAS2R14, CXCL8, NUP58, MYO10, KTN1, ITGB1, RPS19, AKAP9, NGLY1, SLCO4A1, MYH9, SRGAP1, RRM2, POM121, HJURP, SLCO1B3, FNIP1, DENND5A, GPBP1, EHBP1,
AGAP1, HIVEP1, CAPRIN2, ANKRD11, HDGF, RAPGEF6, YEATS2, PYGB, GIGYF2, RBFOX2, GSK3B, SLC2A3, EZR, BCLAF1, RPL23, WDR26, PRDX1, NAV2, RBM25, ERC1, CDK19, OFD1, TMSB4X, RCOR1, P4HB

Decreased expression (100):
GAPDH, HSPA5, TP63, AHNAK, PTMA, CD44, HLA-B, HSP90B1, CANX, ACTG1, CADM2, TPT1, SEMA3A, ERO1A, RIGI, PARP14, FTL, RNF213, LOC112694756, DST, HMGA1, PABPC1, MT1X, IFIH1, TNS3,
WARS1, VCL, NPM1, SP100, MT2A, NFAT5, KDM3A, FTH1, ZDHHC14, IMMP2L, DPYD, SEMA3C, EIF4A1, ZNF217, NUCKS1, DDX60L, APP, SCD, HNRNPA2B1, FUS, TXNIP, ERRFI1, EPHA4, TMSB10, AHNAK2,
STAT1, MAP1LC3B, H1-0, PLSCR1, WSB1, IFITM1, GNAS, TM4SF1, VDAC1, RPL12, ZC3HAV1, ANXA2, YWHAZ, IL1RAPL1, GNB1, LPP, HMGB1, DEK, TUBB, TMEM123, RPLP0, SMYD3, DLG1, DDX5, RAB7A,
RBM39, ZNFX1, ADGRG6, KHDRBS1, EIF4H, SMURF1, ANKIB1, RPL8, PTPRF, ARF1, NT5E, NPEPPS, OAS3, GLG1, STAU1, MAP3K2, IFIT3, EXOC4, EPB41, HIF1A, PDIA4, WTAP, HDLBP, LRPPRC, LDHA
